Gene list: GSE193258,GSE193259 2 V 15 OSIMERTINIB HUMAN
Species: Homo sapiens
Database: Enrichr library RummaGEO DrugPerturbations 2025
Study: GSE193258, GSE193259
Set type: genes differentially expressed after treatment with a drug or compound
Resource: https://rummageo.com/

Up-regulated or higher (109):
- SEMA3C (semaphorin 3C)
- VANGL2 (VANGL planar cell polarity protein 2)
- ZDBF2 (zinc finger DBF-type containing 2)
- WDR41 (WD repeat domain 41)
- TRAF3 (TNF receptor associated factor 3)
- FAR2 (fatty acyl-CoA reductase 2)
- TTC3 (tetratricopeptide repeat domain 3)
- SIDT2 (SID1 transmembrane family member 2)
- ADAMTS5 (ADAM metallopeptidase with thrombospondin type 1 motif 5)
- YIPF2 (Yip1 domain family member 2)
- CALD1 (caldesmon 1)
- LACTB (lactamase beta)
- GABARAPL1 (GABA type A receptor associated protein like 1)
- PLD5 (phospholipase D family member 5)
- MAEA (macrophage erythroblast attacher, E3 ubiquitin ligase)
- DLGAP4 (DLG associated protein 4)
- PLXDC2 (plexin domain containing 2)
- ADAM22 (ADAM metallopeptidase domain 22)
- YIPF5 (Yip1 domain family member 5)
- NPY1R (neuropeptide Y receptor Y1)
- ANTXR1 (ANTXR cell adhesion molecule 1)
- ANKRD33B (ankyrin repeat domain 33B)
- SIK2 (salt inducible kinase 2)
- EDN2 (endothelin 2)
- LAMA4 (laminin subunit alpha 4)
- ARL15 (ARF like GTPase 15)
- S1PR3 (sphingosine-1-phosphate receptor 3)
- PLA2R1 (phospholipase A2 receptor 1)
- SKIL (SKI like proto-oncogene)
- GOPC (golgi associated PDZ and coiled-coil motif containing)
- ARHGAP31 (Rho GTPase activating protein 31)
- PLA2G15 (phospholipase A2 group XV)
- NFIX (nuclear factor I X)
- PTPRM (protein tyrosine phosphatase receptor type M)
- COL6A2 (collagen type VI alpha 2 chain)
- MAPT (microtubule associated protein tau)
- COL4A1 (collagen type IV alpha 1 chain)
- COL5A1 (collagen type V alpha 1 chain)
- CTSF (cathepsin F)
- TCEAL9 (transcription elongation factor A like 9)
- ZDHHC8 (zDHHC palmitoyltransferase 8)
- ICAM5 (intercellular adhesion molecule 5)
- PCSK6 (proprotein convertase subtilisin/kexin type 6)
- FNDC3B (fibronectin type III domain containing 3B)
- MBNL2 (muscleblind like splicing regulator 2)
- SORCS2 (sortilin related VPS10 domain containing receptor 2)
- P3H1 (prolyl 3-hydroxylase 1)
- ZNF469 (zinc finger protein 469)
- NTN4 (netrin 4)
- P3H2 (prolyl 3-hydroxylase 2)
- PLXNA3 (plexin A3)
- KIF3C (kinesin family member 3C)
- ABI3BP (ABI family member 3 binding protein)
- WNT10A (Wnt family member 10A)
- TMOD2 (tropomodulin 2)
- EGLN3 (egl-9 family hypoxia inducible factor 3)
- TENM3 (teneurin transmembrane protein 3)
- DRAM1 (DNA damage regulated autophagy modulator 1)
- TPST1 (tyrosylprotein sulfotransferase 1)
- FILIP1L (filamin A interacting protein 1 like)
- NEDD9 (neural precursor cell expressed, developmentally down-regulated 9)
- AMPD3 (adenosine monophosphate deaminase 3)
- KIAA1549 (KIAA1549)
- ADAM23 (ADAM metallopeptidase domain 23)
- UPK3B (uroplakin 3B)
- GLI2 (GLI family zinc finger 2)
- ATP9A (ATPase phospholipid transporting 9A)
- MMP9 (matrix metallopeptidase 9)
- DAB2 (DAB adaptor protein 2)
- NACAD (NAC alpha domain containing)
- RASGRP1 (RAS guanyl releasing protein 1)
- PARVA (parvin alpha)
- COL6A1 (collagen type VI alpha 1 chain)
- ZFPM2 (zinc finger protein, FOG family member 2)
- GASK1B (golgi associated kinase 1B)
- ITGB6 (integrin subunit beta 6)
- PBXIP1 (PBX homeobox interacting protein 1)
- ANOS1 (anosmin 1)
- MFSD6 (major facilitator superfamily domain containing 6)
- SLC22A17 (solute carrier family 22 member 17)
- COL4A5 (collagen type IV alpha 5 chain)
- PLCXD3 (phosphatidylinositol specific phospholipase C X domain containing 3)
- TMEM45A (transmembrane protein 45A)
- PTPRS (protein tyrosine phosphatase receptor type S)
- CYBRD1 (cytochrome b reductase 1)
- SACS (sacsin molecular chaperone)
- FLRT3 (fibronectin leucine rich transmembrane protein 3)
- PRRC1 (proline rich coiled-coil 1)
- GPRIN2 (G protein regulated inducer of neurite outgrowth 2)
- IVNS1ABP (influenza virus NS1A binding protein)
- ANKLE2 (ankyrin repeat and LEM domain containing 2)
- MMP14 (matrix metallopeptidase 14)
- C4orf54 (chromosome 4 open reading frame 54)
- PGBD5 (piggyBac transposable element derived 5)
- DISP2 (dispatched RND transporter family member 2)
- KNDC1 (kinase non-catalytic C-lobe domain containing 1)
- DPYSL2 (dihydropyrimidinase like 2)
- IL32 (interleukin 32)
- ARMCX2 (armadillo repeat containing X-linked 2)
- BPGM (bisphosphoglycerate mutase)
- FRAS1 (Fraser extracellular matrix complex subunit 1)
- IL34 (interleukin 34)
- CYB5R1 (cytochrome b5 reductase 1)
- RHOU (ras homolog family member U)
- PGRMC2 (progesterone receptor membrane component 2)
- NRCAM (neuronal cell adhesion molecule)
- LRRN2 (leucine rich repeat neuronal 2)
- TANK (TRAF family member associated NFKB activator)
- CTSA (cathepsin A)

Down-regulated or lower (103):
- SPRR3 (small proline rich protein 3)
- PLAT (plasminogen activator, tissue type)
- HMGA2 (high mobility group AT-hook 2)
- MGAM (maltase-glucoamylase)
- PPP4R3A (protein phosphatase 4 regulatory subunit 3A)
- NT5C2 (5'-nucleotidase, cytosolic II)
- LBR (lamin B receptor)
- AREL1 (apoptosis resistant E3 ubiquitin protein ligase 1)
- GRHL1 (grainyhead like transcription factor 1)
- SF1 (splicing factor 1)
- RPS11 (ribosomal protein S11)
- GSTP1 (glutathione S-transferase pi 1)
- SEMA3A (semaphorin 3A)
- NAALADL2 (N-acetylated alpha-linked acidic dipeptidase like 2)
- CYP51A1 (cytochrome P450 family 51 subfamily A member 1)
- CREM (cAMP responsive element modulator)
- KRT6A (keratin 6A)
- TXNDC17 (thioredoxin domain containing 17)
- OSBPL3 (oxysterol binding protein like 3)
- RPIA (ribose 5-phosphate isomerase A)
- PLS1 (plastin 1)
- STARD10 (StAR related lipid transfer domain containing 10)
- RAB27B (RAB27B, member RAS oncogene family)
- ISCA2 (iron-sulfur cluster assembly 2)
- LYSET (lysosomal enzyme trafficking factor)
- RPL23A (ribosomal protein L23a)
- IRF2BPL (interferon regulatory factor 2 binding protein like)
- SRPK1 (SRSF protein kinase 1)
- KCNMA1 (potassium calcium-activated channel subfamily M alpha 1)
- FOXA1 (forkhead box A1)
- UMPS (uridine monophosphate synthetase)
- GTF3C6 (general transcription factor IIIC subunit 6)
- NOP53 (NOP53 ribosome biogenesis factor)
- EPS8 (EGFR pathway substrate 8, signaling adaptor)
- SAV1 (salvador family WW domain containing protein 1)
- ERBB3 (erb-b2 receptor tyrosine kinase 3)
- DHRS9 (dehydrogenase/reductase 9)
- EIF4EBP2 (eukaryotic translation initiation factor 4E binding protein 2)
- ANKRD22 (ankyrin repeat domain 22)
- SDHAF3 (succinate dehydrogenase complex assembly factor 3)
- SERPINB1 (serpin family B member 1)
- PDZD11 (PDZ domain containing 11)
- RPL36AL (ribosomal protein L36a like)
- IGFL2 (IGF like family member 2)
- NPC2 (NPC intracellular cholesterol transporter 2)
- SQOR (sulfide quinone oxidoreductase)
- LSM5 (LSM5 homolog, U6 small nuclear RNA and mRNA degradation associated)
- PPY (pancreatic polypeptide)
- SNRPE (small nuclear ribonucleoprotein polypeptide E)
- GDPD3 (glycerophosphodiester phosphodiesterase domain containing 3)
- APOBEC3B (apolipoprotein B mRNA editing enzyme catalytic subunit 3B)
- VAMP8 (vesicle associated membrane protein 8)
- AKIRIN2 (akirin 2)
- MAGI3 (membrane associated guanylate kinase, WW and PDZ domain containing 3)
- RSL1D1 (ribosomal L1 domain containing 1)
- CLDND1 (claudin domain containing 1)
- SRPX2 (sushi repeat containing protein X-linked 2)
- ABCA4 (ATP binding cassette subfamily A member 4)
- ATP5MC2 (ATP synthase membrane subunit c locus 2)
- MVP (major vault protein)
- EPB41L4B (erythrocyte membrane protein band 4.1 like 4B)
- SPRED2 (sprouty related EVH1 domain containing 2)
- ETV5 (ETS variant transcription factor 5)
- HAS3 (hyaluronan synthase 3)
- ZNF507 (zinc finger protein 507)
- GCHFR (GTP cyclohydrolase I feedback regulator)
- DGCR6L (DiGeorge syndrome critical region gene 6 like)
- TIAM1 (TIAM Rac1 associated GEF 1)
- RFFL (ring finger and FYVE like domain containing E3 ubiquitin protein ligase)
- C6orf47 (chromosome 6 open reading frame 47)
- ETFB (electron transfer flavoprotein subunit beta)
- PPARD (peroxisome proliferator activated receptor delta)
- RNF138 (ring finger protein 138)
- RSL24D1 (ribosomal L24 domain containing 1)
- PAX9 (paired box 9)
- GPD2 (glycerol-3-phosphate dehydrogenase 2)
- HS6ST2 (heparan sulfate 6-O-sulfotransferase 2)
- AKAP1 (A-kinase anchoring protein 1)
- FOXP4 (forkhead box P4)
- MAPK13 (mitogen-activated protein kinase 13)
- ETV4 (ETS variant transcription factor 4)
- MBOAT1 (membrane bound glycerophospholipid O-acyltransferase 1)
- S100A14 (S100 calcium binding protein A14)
- ARHGAP27 (Rho GTPase activating protein 27)
- ZBTB7C (zinc finger and BTB domain containing 7C)
- NUDT15 (nudix hydrolase 15)
- MST1R (macrophage stimulating 1 receptor)
- RAPGEF5 (Rap guanine nucleotide exchange factor 5)
- SFTA2 (surfactant associated 2)
- XPNPEP1 (X-prolyl aminopeptidase 1)
- ALDH6A1 (aldehyde dehydrogenase 6 family member A1)
- FUCA1 (alpha-L-fucosidase 1)
- CELF2 (CUGBP Elav-like family member 2)
- HOXB8 (homeobox B8)
- HDAC1 (histone deacetylase 1)
- AGR2 (anterior gradient 2, protein disulphide isomerase family member)
- ANXA7 (annexin A7)
- MPP3 (MAGUK p55 scaffold protein 3)
- NASP (nuclear autoantigenic sperm protein)
- GCLC (glutamate-cysteine ligase catalytic subunit)
- PNPT1 (polyribonucleotide nucleotidyltransferase 1)
- TKFC (triokinase and FMN cyclase)
- PTPRH (protein tyrosine phosphatase receptor type H)
